Set: Naproxen-134 mg/kg in Corn Oil-Rat-Kidney-1d
Species: Rattus norvegicus
Database: Enrichr library DrugMatrix
Set type: genes differentially expressed in rat or human cells and tissues after a compound
Resource: https://ntp.niehs.nih.gov/drugmatrix/

Up-regulated or higher (318):
Katnbl1, Psma6, Selenop, Acsl4, Eci3, Med1, Tbc1d14, Bdh2, Atp5po, Srsf5, Nherf1, Vdac2, Pecr, Smim8, Vps29, Rps6, Gatm, Comt, Cyp2e1, Glod5, Wbp2, Araf, Slpi, Epcam, Sdhb,
Mtrf1l, Akr7a3, Ppp4r3a, Gclm, Slc28a1, RGD1561181, Rps20, Trnt1, Vps51, Ndufs7, Psma1, Aif1, Adh1c, Pklr, Serping1, Chd8, Abhd8, Adora3, Snx3, Myh9, Pgk1, Decr1, Fmo1, Ap2m1, Suclg1,
Cxcl12, Lrpprc, Gsr, Ces1c, RGD1564906, Npc2, Nptxr, Popdc2, Nlgn2, Tomm22, Rnls, Rbm39, Cdkn2c, Papss1, Rpl10, Psmd11, Upb1, Slc29a3, Dst, Dstn, Scn4a, Ctsd, Sdcbp, Slco1a1, Cpt1a,
Cryz, Papss2, Ren, Abhd17c, Lypla2, Hrg, Sec23b, Kcna2, Foxa3, Cp, Anapc2, Serpini2, Slc22a5, Tmbim6, Higd2a, Gldc, Sars1, Tns1, Hcfc1r1, Mtarc1, Nit2, Tle5, Kansl2, Txnip, Dapk1,
Plpbp, Lamp1, Anp32e, Rere, S100a9, Grhpr, Pold4, Ctbp1, Psmc1, Tnfsf12, Pnpla2, G0s2, Chst10, Atp1b1, Ndufb8, Ptcd3, Inmt, Cth, Slc6a18, Spcs3, Mrpl17, Asxl1, Mrps30, Tmem150a, Igfbp3,
Eif3g, Acaa2, Mcee, Bkgd, Acyp1, Acy1, Hexa, Csad, Fat1, Mbtps1, Cdc42, Pum2, Ndufa3, Nrep, Kti12, Slc25a45, Acadl, RGD1565889, Tpp1, Spp1, Sod1, Slain2, Ephx1, Lrp2, Hddc3,
Rpl6, Capn15, Csde1, Mgat3, Gamt, Ghdc, Tpd52l2, Hspa8, Banf1, Klhl22, Slc4a4, Faap24, Herpud1, Mrfap1, Kgd4, Stt3b, Naxe, Palm2akap2, Pld2, Rps5, Micos10, Trappc6a, Zfp36l2, Cpq, Fbp1,
Apoe, Rrp7a, Guk1, Cdv3l1, Tnf, Cisd1, Odc1, Hadh, Cxhxorf38, Taf4, Slc37a4, Coa5, Rheb, Atp6v1h, Mrps25, Inhbe, Atp5pb, Taldo1, Stradb, Prodh1, Fh, Cryab, Acadm, Clybl, Rnf19a,
Baz1b, Gda, Sub1, Sptbn1, Id1, Ivns1abp, Pck1, Timm23, Rps11, Eps8, Ctss, Cuta, Perp, Cmpk1, Nipsnap1, Ahcy, Hacl1, Glb1, Dusp2, Txndc15, Lsm5, Acsm2, Shmt2, Samm50, Ldha,
Isg20l1, Usp5, Serp1, Pcsk7, Gk, Ostf1, Dpp4, Cltrn, Nat8f3, Slc27a2, Iah1, Atp5f1d, Ttyh3, Mdh1, Slc7a7, Rraga, Il33, Dnpep, Id3, Pccb, Xxylt1, Tbca, Pyroxd2, Plpp3, Pxmp4,
Rai14, Ciapin1, Ccni, Mllt6, Asic3, Acox1, Cdo1, Msrb1, Alpk3, Ibsp, Tent4b, Pbld1, Ssna1, Plekhb2, Abtb2, Atp6v1f, Hmga2, F3, Col4a1, Slc3a2, Tmem50a, Usp2, Smad5, Lrpap1, Plac8,
Tpt1, Baat, Pgrmc1, Fhl1, Pabir1, Mmp2, Mccc1, C1qbp, Mlycd, Kmt5c, Mrps5, Ltbp4, Uqcrc2, Gprc5c, Sparc, Slc7a9, Spp2, Rmnd5a, Trir, Tmem252, Kmt2b, Esd, Spon2, Ndufb11, Cyp4a8,
Spag9, Map2k5, C1h11orf58, Rps10, Eif3h, Tmlhe, Minpp1, Dhtkd1, Cd63, Prdx1, Cubn, Ppp1cb, Tacr1, Etnk1, Maf, Pttg1ip, Cbr4, Chd1l

Down-regulated or lower (282):
Cwc27, Ephx2, Rida, Slc22a12, Nnt, Atp5mf, Rab11fip3, Tgoln2, Rps3a, Mat2b, Napa, Psmb10, Gclc, Casr, Psph, Nudt16l1, Plau, Aspa, Zfx, Diaph1, Hnrnpm, Slc22a2, Rpl32, Tmpo, Osgin1,
Sephs1, Fibp, Gjb1, Pgap6, Mgst1, Pfdn5, Bach1, Rbbp6, Immt, Mrps7, Anxa1, Psmd3, Srsf11, Eif4g2, Nedd4, Rab11b, Ninj1, Dusp7, Tmed7, Tm9sf1, Sert1, Ppp2cb, Zeb1, Xylb, Ehd1,
Cndp1, Dhrs1, Rab29, Rab11a, Ncbp1, Prr3, Cox7b, Rpl23, Eif4a1, Abhd14b, Son, Atp6v0e2, Calml4, Cd74, Nedd8, Bri3, Clta, Kctd6, Uqcrh, Trappc2, Gnb1, Atp6v1c1, Rpl35a, P4hb, Igfbp5,
Ube2b, Thap3, Ran, Dis3l, Ybx3, Agrn, Zfp638, Fxyd2, Atp5mc3, Zfp469, Mbd3, Aldh6a1, Clk4, Ppp4r1, Bpnt1, Itm2c, Bmal1, Tagln2, Nfe2l2, Rbis, Rbm8a, Bzw1, Akr1a1, Arl1, Tatdn2,
Fth1, Tuba1b, Sult1c2a, Akr1b1, Pacc1, Cic, Abcb10, Zfp219, S100a16, Arl6ip5, Nid2, Ppp2r1b, Acat1, Ip6k1, Vps25, Apoo, Col4a5, Slc22a18, Amfr, Gatad1, Sesn1, Mrpl28, Washc3, Cycs, Fam120a,
Mtmr11, Rpsa, Ldhal1, Tmem14c, Mpst, Nme2, Calb1, Gbe1, G6pc1, Rpl12, Ndufb10, Pnp, Prdx2, Med25, Psmc2, Hsbp1, Tmem218, Gsta2, LOC100910973, Hao2, Bckdhb, Kank1, Rhcg, Furin, Ezr,
Tspan3, Ankrd13c, Tceal9, Eef1b2, Pdcd2, Prph, Atp5f1a, Lyz2, Bsg, Stip1, Cln6, Eef2, Etfb, C7h8orf82, Ndrg1, Slc7a12, Pmpca, Pah, Gstp1, Mxd4, Dusp3, Defb1, Cdh1, Stmn1, Brox,
Rpl29, Hspa5, Acta2, Ndufa5, Ppa1, Cela1, Ethe1, Sdhd, Cdipt, Prelid1, Flna, Fbxo22, Cyb5a, Gabarap, Slco1a8, Thada, Rps8, Psmb4, Arf5, Chpt1, Tollip, Ggh, Rin2, S100a4, Ccng1,
Tff3, Arf4, Uso1, Fuom, Hmgb1, Park7, Cdc50a, Fbxw5, Nptn, Umod, Mtch2, Glul, Egln1, Ndufv2, Pdcd6ip, Ltap1, Rps17, Eif5, Pgam1, Fahd2a, Egf, Rpl39, Txn1, Tmed10, Aadat,
Lmbrd1, Dnttip2, Pitpnb, Haao, Ctsh, Nit1, Lactb2, Hsd11b2, Isyna1, Rhoc, Atp5f1c, Bex3, Anpep, Selenoh, Apcs, Id2, Dram2, Tm9sf2, Rbbp7, Dnajc15, Brk1, Lyplal1, Alas2, Slc25a4, Rtl8a,
Tgm2, Ybx1, Psmb3, Gstt3, Pdia3, Slc19a1, LOC690109, Col6a3, Chchd3, Psat1, Psmb7, Ccn2, Ugp2, Hspe1, Osbpl9, Ndfip1, Kdelr1, Actl6a, Fbh1, Arl2bp, Arhgef12, Yipf1, RT1-Da, Ndufs6, Atp6ap2,
Tst, Ddc, Ptpa, Cmbl, Mrps12, Tmem256, Tubb4b
